Organism: Homo sapiens
Source: Enrichr library LINCS L1000 Chem Pert
Set type: genes differentially expressed after treatment with a drug or compound
Resource: https://clue.io/

Up-regulated or higher (95):
ZXDB, SH3BP5, AASS, KRT19P2, IL21R, ATP1B1, KHDRBS3, PTK2B, KAZN, LOXL1, TM2D3, CDC42EP4, ITSN1, HSPG2, ARHGEF10, AKIRIN2-AS1, ABAT, LOC100170939, TBC1D1, NRIP3, PROS1, EP300, CDHR1, DAZAP2, CD81,
ERGIC3, HLA-F-AS1, HNRNPA3, DTNA, MBNL2, ITIH4, TCP11L1, LRP2, WASHC3, MTHFD2, CXCR4, RGS9, IL12A, ID3, CASKIN2, IL16, PPIA, BNC2, LMO4, ADA, JMJD7, KAT7, CLN3, ABCA1, DTL,
APEH, JUN, LOX, ITGB3BP, ALDOB, RPAP1, NOC2L, PTPN12, MVB12B, APBB2, LYRM1, HAVCR1, PTPRC, RASA3, ERLIN1, AKR1A1, LIMK1, SYNGR3, USP14, NRG1, INTS9, TM9SF1, NTHL1, TANC2, CACNA1I,
ELAVL1, DDX31, ZWINT, CCDC22, PRPF18, KCND3, LILRB3, NYX, ANKRD12, ABCF2, SNX7, CDK5R1, KRT4, PTPN21, PPWD1, METTL4, ALDH3A1, ITGA2, ID4, PPFIBP2

Down-regulated or lower (105):
AASDHPPT, ACADL, ADRB2, AKR1C1, ALDH6A1, ANKRD2, AP3S2, APOC4, ARID3B, ARID4B, ARIH2, ARMH3, ASB4, ASGR2, ASMT, ASPN, ATF5, ATP2B1, ATP9A, ATXN7L1, AUP1, B4GALT3, BABAM2, BCL6, BCLAF1,
BLNK, BLOC1S1, BRF2, BTBD3, BTF3, CACNB1, CAPN9, CASP10, CCDC15, CCDC33, CCDC40, CCDC81, CD6, CD7, CDC14B, CDO1, CENPM, CEP85, CHRNG, CMPK1, CREBBP, CREBZF, CTNNA1, DCP1A, DCPS,
DCTN5, DDX19A, DHX9, DNAJA2, DOCK9, DRD1, DYRK1B, EBP, EEF1D, EHD1, ELK1, ERBB3, ETF1, FAM163A, FBRS, FMO2, FRZB, FST, GAPDH, GAR1, GATA4, GNA14, GOSR1, GYPA, H4C4,
HADH, HEMK1, HESX1, IFNA2, IL1R1, KPLCE, LSR, MRPS16, MTCL1, NALF2, NCK2, NET1, NR1H2, NR4A2, NRSN2, NRTN, OPLAH, PGGHG, PIN1, PRKAR1A, PRKAR1B, PTMA, RAB27A, RAB31, RETREG2,
SKIC8, SMARCA4, WASHC4, WDR83OS, WIPF2

Gene set: CPC008 MCF7 24H-ncgc00182353-01-10.0
